Organism: Homo sapiens
Source: Enrichr library LINCS L1000 Chem Pert
Set type: genes differentially expressed after treatment with a drug or compound
Resource: https://clue.io/

Up-regulated or higher (51):
ACSBG1, ADRA1A, AKAP8L, ASB4, ATRAID, ATXN10, AURKA, BBS4, C11orf71, CAMK2B, CARMIL1, CCDC59, CD55, CDKL3, CFH, CLOCK, CNOT3, CNOT8, COLGALT2, CPSF7, CYP1A2, DICER1, DPF2, DPM2, DPT,
ELF4, ERG, GSTK1, HBB, HTR5A, IFI44L, IGF2R, IL16, KCNK15, KDM4A, KLHDC8A, KNL1, LASP1, MTCL1, NPR2, PPP1R10, PPP2R5D, PRCP, PTMA, PTPRF, PURA, SMNDC1, TAPBPL, TM4SF1, WNT7A,
WSB2

Down-regulated or lower (83):
ABCA1, ABCC8, ABLIM1, ADAM22, AGK, AMDHD2, ANGPTL2, ANXA5, AOC4P, AQP4, ARHGAP25, ARSD, ATP2C1, AURKB, BCAT2, BCL2L1, CAB39, CASKIN2, CASP3, CCKAR, CCN2, CCNT2, CHD3, CHRNG, COPS7B,
COPS8, CRBN, CREB1, CROCC, CSN3, CTRL, CYLD, CYP27B1, CYP46A1, DDX4, DHRS2, DNAJA3, DUS2, EDNRB, EED, EGFR, EXO5, FBXO9, FCGBP, FTCD, FUT3, GADD45A, GPD2, HADHB, HDGFL3,
HEG1, HROB, ICAM3, IGFBP1, IKBKE, JADE2, JMJD6, KAT6A, KIF14, KIF5C, KLF9, KLHL21, MAP2K5, MNAT1, NRG1, NUP93, OXA1L, PAXBP1, PCM1, PHGDH, PSMD2, PUM2, RAB3GAP1, RPN1, SLC25A14,
STAT3, STAT5B, SYP, TMCO1, TMEM97, TRMT5, USP14, ZSWIM1

Gene list: CPC008 MCF7 6H-BRD-K77681376-10.0
